CPC006 HA1E 6H-BRD-A31107743-0.09
Homo sapiens, Enrichr library LINCS L1000 Chem Pert

Set type: genes differentially expressed after treatment with a drug or compound
Resource: https://clue.io/

Up-regulated or higher (153):
ACTN2, PLXDC1, TBC1D1, BTF3P11, HLF, NALF1, ZWINT, FOXRED2, HDAC6, JUN, ENDOU, PPP1CA, BUB1, ARHGEF3, MNAT1, ARID5A, DNAH9, ZNF84, PPP1R14B, CYP2J2, PRKAG2, SRGN, ERC2, ADAM10, RALBP1,
GREB1, FSCN1, UBE2C, CYP2W1, HK1, DAZAP2, FADS1, CCL25, CBLL1, C5, FAM13B, RBKS, ALDH7A1, CCDC144A, RHOV, MAIP1, SRC, COPS7A, SPN, GRIK1, SRPK3, PRAF2, SNAPC3, DRD2, FOXE1,
KIF5C, FDFT1, VWA7, FAM149B1, RFX1, EMX1, CDH3, UBQLN2, POLE2, STXBP2, ATP2C1, SQLE, RETREG2, GRID2, MRPL19, SMNDC1, ACP1, ADCYAP1, DCAF10, PODXL, GCFC2, ATP11B, TFPI, AKR1C2, SLC38A7,
COQ8B, ELAVL1, EPOR, UNC93B1, FERRY3, DAG1, PLXNA1, PLCE1, ENTREP3, APEH, EPN2, FRS3, CTF1, TRMO, ANPEP, ZNF839, ENSA, SLC22A1, RBM15B, TRAPPC3, CDHR1, ERLIN1, PLSCR2, CSHL1, AP2S1,
C2CD5, RFPL2, ZP2, PAX4, SNCA, GYS1, GDI2, MVB12B, RPA2, ASRGL1, ATP11A, SLC29A1, PLS1, GID8, HSD17B11, CA4, RIMS2, PCDH7, FKSG49, GPD2, IL6ST, CPD, ZNF93, HTR3A, DYNC2LI1,
SLC30A10, RNASEH2A, SLC38A6, COL8A2, HPRT1, CPA4, JPT2, HNRNPH2, DNMT3L, RPL31, ADH5, POLR3F, FBXL12, RPL28, PLSCR4, CD40, DENND2D, THAP11, CEP76, SPPL2B, POP5, SLC27A3, TRIM13, ADCY2, MTNAP1,
VEGFD, CNTN1, ANP32A

Down-regulated or lower (81):
- ASAP3 (ArfGAP with SH3 domain, ankyrin repeat and PH domain 3)
- EGFR (epidermal growth factor receptor)
- NOSIP (nitric oxide synthase interacting protein)
- DRAM1 (DNA damage regulated autophagy modulator 1)
- TP53BP1 (tumor protein p53 binding protein 1)
- HLF (HLF transcription factor, PAR bZIP family member)
- MELK (maternal embryonic leucine zipper kinase)
- CRYZ (crystallin zeta)
- GAP43 (growth associated protein 43)
- AKR1C1 (aldo-keto reductase family 1 member C1)
- CELSR3 (cadherin EGF LAG seven-pass G-type receptor 3)
- DNAJC1 (DnaJ heat shock protein family (Hsp40) member C1)
- LAMB4 (laminin subunit beta 4)
- ATP6V0A2 (ATPase H+ transporting V0 subunit a2)
- ARID5B (AT-rich interaction domain 5B)
- ATP5MJ (ATP synthase membrane subunit j)
- CADM4 (cell adhesion molecule 4)
- DRD1 (dopamine receptor D1)
- CENPC (centromere protein C)
- DPYD (dihydropyrimidine dehydrogenase)
- ACSBG1 (acyl-CoA synthetase bubblegum family member 1)
- ALPL (alkaline phosphatase, biomineralization associated)
- CDC27 (cell division cycle 27)
- TEAD3 (TEA domain transcription factor 3)
- CDKN1C (cyclin dependent kinase inhibitor 1C)
- TUBB6 (tubulin beta 6 class V)
- DCAF6 (DDB1 and CUL4 associated factor 6)
- ESRRA (estrogen related receptor alpha)
- ZNF586 (zinc finger protein 586)
- ERC2-IT1 (ERC2 intronic transcript 1)
- CACNA1I (calcium voltage-gated channel subunit alpha1 I)
- DHRS2 (dehydrogenase/reductase 2)
- EPCAM (epithelial cell adhesion molecule)
- FLAD1 (flavin adenine dinucleotide synthetase 1)
- NOP14-AS1 (NOP14 antisense RNA 1)
- AOAH (acyloxyacyl hydrolase)
- ASIC2 (acid sensing ion channel subunit 2)
- ATG9A (autophagy related 9A)
- ADCK2 (aarF domain containing kinase 2)
- ACOX1 (acyl-CoA oxidase 1)
- GMNN (geminin DNA replication inhibitor)
- APPBP2 (amyloid beta precursor protein binding protein 2)
- DCPS (decapping enzyme, scavenger)
- ATP7A (ATPase copper transporting alpha)
- MAPKAPK2 (MAPK activated protein kinase 2)
- GTF2E2 (general transcription factor IIE subunit 2)
- CTAGE11P (CTAGE family member 11, pseudogene)
- AP1M2 (adaptor related protein complex 1 subunit mu 2)
- PUM2 (pumilio RNA binding family member 2)
- DCP1A (decapping mRNA 1A)
- HSPH1 (heat shock protein family H (Hsp110) member 1)
- ASGR1 (asialoglycoprotein receptor 1)
- MYDGF (myeloid derived growth factor)
- FAM149A (family with sequence similarity 149 member A)
- SATB1 (SATB homeobox 1)
- AAGAB (alpha and gamma adaptin binding protein)
- CREB3L1 (cAMP responsive element binding protein 3 like 1)
- CCDC33 (coiled-coil domain containing 33)
- AICDA (activation induced cytidine deaminase)
- NTRK2 (neurotrophic receptor tyrosine kinase 2)
- CALM1 (calmodulin 1)
- CFLAR (CASP8 and FADD like apoptosis regulator)
- BABAM2 (BRISC and BRCA1 A complex member 2)
- CYLD (CYLD lysine 63 deubiquitinase)
- POP4 (POP4 ribonuclease P/MRP subunit)
- EML3 (EMAP like 3)
- HLTF (helicase like transcription factor)
- CCDC40 (coiled-coil domain 40 molecular ruler complex subunit)
- LYRM1 (LYR motif containing 1)
- AFM (afamin)
- SPAG7 (sperm associated antigen 7)
- HFE (homeostatic iron regulator)
- PCM1 (pericentriolar material 1)
- GAPDH (glyceraldehyde-3-phosphate dehydrogenase)
- ITIH4 (inter-alpha-trypsin inhibitor heavy chain 4)
- GRM1 (glutamate metabotropic receptor 1)
- APIP (APAF1 interacting protein)
- BTF3 (basic transcription factor 3)
- PSMD9 (proteasome 26S subunit, non-ATPase 9)
- RECK (reversion inducing cysteine rich protein with kazal motifs)
- TEK (TEK receptor tyrosine kinase)
